CPC009 MCF7 24H-BRD-K00313977-10.0
Homo sapiens, Enrichr library LINCS L1000 Chem Pert

Set type: genes differentially expressed after treatment with a drug or compound
Resource: https://clue.io/

Up-regulated or higher (113):
- ABCA5 (ATP binding cassette subfamily A member 5)
- FOXF1 (forkhead box F1)
- TAF1A (TATA-box binding protein associated factor, RNA polymerase I subunit A)
- CTRB2 (chymotrypsinogen B2)
- CALM1 (calmodulin 1)
- GNL3L (G protein nucleolar 3 like)
- SH3BP5 (SH3 domain binding protein 5)
- UBQLN2 (ubiquilin 2)
- CREB3L1 (cAMP responsive element binding protein 3 like 1)
- HLF (HLF transcription factor, PAR bZIP family member)
- ENDOU (endonuclease, poly(U) specific)
- RAD50 (RAD50 double strand break repair protein)
- CAPG (capping actin protein, gelsolin like)
- HNRNPH2 (heterogeneous nuclear ribonucleoprotein H2)
- ESR1 (estrogen receptor 1)
- KCNK5 (potassium two pore domain channel subfamily K member 5)
- CALU (calumenin)
- EPAS1 (endothelial PAS domain protein 1)
- CCHCR1 (coiled-coil alpha-helical rod protein 1)
- IL16 (interleukin 16)
- ARHGAP22 (Rho GTPase activating protein 22)
- EGR1 (early growth response 1)
- ANK1 (ankyrin 1)
- AP1M2 (adaptor related protein complex 1 subunit mu 2)
- CKB (creatine kinase B)
- KCNJ12 (potassium inwardly rectifying channel subfamily J member 12)
- GATA1 (GATA binding protein 1)
- FBXO24 (F-box protein 24)
- TMEM59L (transmembrane protein 59 like)
- APOE (apolipoprotein E)
- BLOC1S1 (biogenesis of lysosomal organelles complex 1 subunit 1)
- ACSBG1 (acyl-CoA synthetase bubblegum family member 1)
- LHCGR (luteinizing hormone/choriogonadotropin receptor)
- IL21R (interleukin 21 receptor)
- ARHGAP19 (Rho GTPase activating protein 19)
- GADD45B (growth arrest and DNA damage inducible beta)
- DNAL4 (dynein axonemal light chain 4)
- PPP1R17 (protein phosphatase 1 regulatory subunit 17)
- SLC30A10 (solute carrier family 30 member 10)
- C2CD2L (C2CD2 like)
- PNP (purine nucleoside phosphorylase)
- ARPC2 (actin related protein 2/3 complex subunit 2)
- BAIAP2 (BAR/IMD domain containing adaptor protein 2)
- COLGALT2 (collagen beta(1-O)galactosyltransferase 2)
- EDEM3 (ER degradation enhancing alpha-mannosidase like protein 3)
- CASP6 (caspase 6)
- BZW2 (basic leucine zipper and W2 domains 2)
- KCNK7 (potassium two pore domain channel subfamily K member 7)
- ATP2B3 (ATPase plasma membrane Ca2+ transporting 3)
- HCG4B (HLA complex group 4B)
- GDF10 (growth differentiation factor 10)
- CAV2 (caveolin 2)
- HSPA13 (heat shock protein family A (Hsp70) member 13)
- GRIN1 (glutamate ionotropic receptor NMDA type subunit 1)
- CAV1 (caveolin 1)
- CDC40 (cell division cycle 40)
- NOL3 (nucleolar protein 3)
- GOLGA1 (golgin A1)
- NPAT (nuclear protein, coactivator of histone transcription)
- NOX4 (NADPH oxidase 4)
- AMACR (alpha-methylacyl-CoA racemase)
- DYRK1B (dual specificity tyrosine phosphorylation regulated kinase 1B)
- NVL (nuclear VCP like)
- FAH (fumarylacetoacetate hydrolase)
- ECH1 (enoyl-CoA hydratase 1)
- CHN2 (chimerin 2)
- NR4A2 (nuclear receptor subfamily 4 group A member 2)
- FOXC2 (forkhead box C2)
- PRDM4 (PR/SET domain 4)
- GULP1 (GULP PTB domain containing engulfment adaptor 1)
- IQGAP1 (IQ motif containing GTPase activating protein 1)
- ETV2 (ETS variant transcription factor 2)
- KBTBD2 (kelch repeat and BTB domain containing 2)
- GOLGA2 (golgin A2)
- MELK (maternal embryonic leucine zipper kinase)
- ATP2B1 (ATPase plasma membrane Ca2+ transporting 1)
- HTR5A (5-hydroxytryptamine receptor 5A)
- IMPG1 (interphotoreceptor matrix proteoglycan 1)
- ATG9A (autophagy related 9A)
- ERAP1 (endoplasmic reticulum aminopeptidase 1)
- PSMA7 (proteasome 20S subunit alpha 7)
- ATXN10 (ataxin 10)
- HTR3A (5-hydroxytryptamine receptor 3A)
- INPP5D (inositol polyphosphate-5-phosphatase D)
- ARID4B (AT-rich interaction domain 4B)
- CASP10 (caspase 10)
- SLC38A6 (solute carrier family 38 member 6)
- FAIM (Fas apoptotic inhibitory molecule)
- SLC29A1 (solute carrier family 29 member 1 (Augustine blood group))
- DDX31 (DEAD-box helicase 31)
- BHLHE40 (basic helix-loop-helix family member e40)
- BNC2 (basonuclin zinc finger protein 2)
- ADCYAP1 (adenylate cyclase activating polypeptide 1)
- PROS1 (protein S)
- CDK5RAP3 (CDK5 regulatory subunit associated protein 3)
- APOC1 (apolipoprotein C1)
- NUP214 (nucleoporin 214)
- SRPK3 (SRSF protein kinase 3)
- APEH (acylaminoacyl-peptide hydrolase)
- PTMA (prothymosin alpha)
- HLTF (helicase like transcription factor)
- SLC35B1 (solute carrier family 35 member B1)
- ANKRA2 (ankyrin repeat family A member 2)
- HEBP1 (heme binding protein 1)
- RASGRF1 (Ras protein specific guanine nucleotide releasing factor 1)
- ZNF83 (zinc finger protein 83)
- PEA15 (proliferation and apoptosis adaptor protein 15)
- PLXDC1 (plexin domain containing 1)
- FDFT1 (farnesyl-diphosphate farnesyltransferase 1)
- FOXL1 (forkhead box L1)
- LSM14A (LSM14A mRNA processing body assembly factor)
- DNAI2 (dynein axonemal intermediate chain 2)
- ARHGEF3 (Rho guanine nucleotide exchange factor 3)

Down-regulated or lower (164):
ACOT13, ACTB, ACTR5, ADAM5, ADCY1, ADGRE3, ADRB2, AEBP1, AFF1, AGXT, AKAP13, AKTIP, ALDH18A1, ALDH7A1, ALOX12, ALOX12B, AMBRA1, AMD1, AMH, ANKHD1, ANKLE2, ANKRD12, ANKRD2, ANKRD27, ANKRD36BP2,
ANXA3, APAF1, APPBP2, ARAP3, ARHGAP26, ARHGDIB, ARHGEF10, ARIH2, ARL1, ARMC8, ARRB2, ARSB, ASB1, ASNS, ASTN1, ATM, ATP2A3, ATP5MJ, ATP6AP2, ATP6V1D, BABAM2, BAD, BCKDHB, BCL6, BTN3A1,
C2CD2, C2CD5, CACNG1, CALR, CCNC, CCR4, CD47, CD6, CD7, CD84, CD86, CDC16, CDC42EP3, CDH18, CDK2, CDKL5, CENPA, CES3, CHRNA4, CLTCL1, CNOT4, COA1, COL4A6, COX5B, CRISP3,
CRK, CRYBB1, CYP1A1, CYP51A1, DBN1, DCAKD, DEGS1, DLX4, DMWD, DNAJC4, DNAJC9, DUSP3, DYNLT3, EED, EFCAB14, ELF5, ERG, ERG28, FAM162A, FGF18, FOLH1, FRAT1, FRAT2, FTSJ1, FUT2,
GABBR2, GABRG2, GAD2, GAS7, GFI1B, GK, GML, GNAS, GNB3, GNPDA1, GPATCH3, GPLD1, GPM6A, GPX7, GRAMD1C, GUCY1A2, GZMA, H2AC8, H2BC5, HCG4, HMGCS1, HNRNPC, IKBKE, IL1B, IL1R1,
ITGA2B, JMJD6, JMJD7, KRT10, LAGE3, LRBA, LRRC41, LSR, MACF1, MSH6, MYL9, NRIP3, NUP133, OXCT1, PAX8, PCLAF, PIP4K2B, PPID, PPP1R13B, PSME2, PTPN13, PTPN21, PTPRC, RPA3, RPL39L,
SACK1E, SATB1, SLF2, SMNDC1, SNCA, ST3GAL5, STAT5B, TACC2, TFDP1, TIMM17B, TRAM2, WASF3, ZC2HC1C, ZNF10
